# CRCGN009_HEPG2_24H:E18

Organism: Homo sapiens
Source: Harmonizome dataset Carcinogenome Chemical Perturbation Carcinogenicity Signatures
Set type: small molecule perturbation
Association: gene-small molecule perturbation associations by differential expression of gene following small molecule perturbation
Measurement: gene expression by L1000 assay

clotrimazole 0.64 um perturbation at 24 h in HEPG2 (Carcinogenome)

Increased expression (26):
- ADRB2 (adrenoceptor beta 2)
- MYLK (myosin light chain kinase)
- TBPL1 (TATA-box binding protein like 1)
- TATDN2 (TatD DNase domain containing 2)
- INTS3 (integrator complex subunit 3)
- TAC4 (tachykinin precursor 4)
- CXCL2 (C-X-C motif chemokine ligand 2)
- GPER1 (G protein-coupled estrogen receptor 1)
- EPN2 (epsin 2)
- ABHD6 (abhydrolase domain containing 6, acylglycerol lipase)
- PNKP (polynucleotide kinase 3'-phosphatase)
- GSTZ1 (glutathione S-transferase zeta 1)
- CYCS (cytochrome c, somatic)
- SFTPB (surfactant protein B)
- HERC6 (HECT and RLD domain containing E3 ubiquitin protein ligase family member 6)
- P4HTM (prolyl 4-hydroxylase, transmembrane)
- NUDT9 (nudix hydrolase 9)
- JADE2 (jade family PHD finger 2)
- GARRE1 (granule associated Rac and RHOG effector 1)
- CBR3 (carbonyl reductase 3)
- HSPA1A (heat shock protein family A (Hsp70) member 1A)
- KDM5A (lysine demethylase 5A)
- ANO1 (anoctamin 1)
- DNMT3A (DNA methyltransferase 3 alpha)
- E2F2 (E2F transcription factor 2)
- KIF20A (kinesin family member 20A)

Decreased expression (24):
- TLR4 (toll like receptor 4)
- KDM3A (lysine demethylase 3A)
- OXA1L (OXA1L mitochondrial inner membrane insertase)
- CCNB2 (cyclin B2)
- ZDHHC6 (zDHHC palmitoyltransferase 6)
- LDHD (lactate dehydrogenase D)
- TUBB6 (tubulin beta 6 class V)
- PCNA (proliferating cell nuclear antigen)
- TSPAN4 (tetraspanin 4)
- GNAS (GNAS complex locus)
- DNM1L (dynamin 1L)
- HERPUD1 (homocysteine inducible ER protein with ubiquitin like domain 1)
- TLE1 (TLE family member 1, transcriptional corepressor)
- SLC7A5 (solute carrier family 7 member 5)
- PEG10 (paternally expressed 10)
- CASP7 (caspase 7)
- IDH1 (isocitrate dehydrogenase (NADP(+)) 1)
- CTNND1 (catenin delta 1)
- ERBB2 (erb-b2 receptor tyrosine kinase 2)
- CNDP2 (carnosine dipeptidase 2)
- GPKOW (G-patch domain and KOW motifs)
- GLT8D2 (glycosyltransferase 8 domain containing 2)
- ITGB1BP1 (integrin subunit beta 1 binding protein 1)
- C2CD5 (C2 calcium dependent domain containing 5)
